Gene list: MCF7 CURCUMIN 10NM 24H
Species: Homo sapiens
Database: Enrichr library Sciplex Drug Perturbation Signatures 2025
Set type: genes differentially expressed after treatment with a drug or compound
Resource: https://jaspar.elixir.no/

Up-regulated or higher (497):
ABCA5, ACSS2, ACTR3C, ADAMTS19, ADAMTS9, ADCY1, ADCY9, AEBP2, AFF4, AFG2A, AGPAT2, AHCTF1, AHDC1, ALCAM, AMIGO2, ANAPC10, ANAPC5, ANK3, ANKRD13D, ANKRD17, ANLN, APMAP, ARHGAP35, ARHGEF28, ARID2,
ARID5B, ARL13B, ARMH3, ARRB1, ASF1B, ASPM, ATG7, ATOSA, ATP11B, ATP1B1, ATP6V0D1, ATRAID, ATXN1, AUP1, BASP1, BAZ1A, BCAS3, BCL2L1, BICD1, BIRC6, BLM, BMPR1B, BPTF, BRCA1, BRD4,
BRF1, BRIP1, BRWD1, CACNA1C, CADPS2, CALCR, CALM1, CAMK2G, CAMKMT, CASKIN2, CASP8AP2, CBFA2T2, CCAR1, CCDC47, CCNY, CCSER1, CD63, CDC14A, CELF1, CELSR2, CENPK, CEP192, CEP350, CFAP161, CHCHD3,
CHD1, CHD1L, CHD4, CHD6, CHD8, CHFR, CHPF, CHSY1, CKAP4, CLCN7, CLDN3, CLPTM1, CLTC, CNPY2, COA1, COG7, COL12A1, COMMD10, COP1, COX6A1, COX6C, CPLANE1, CRCP, CREBBP, CSNK1D,
CUEDC1, CUTA, CUX1, CYB561, CYBA, CYCS, CYP20A1, DCAF5, DCAF6, DCUN1D4, DDAH1, DDHD1, DDX3X, DDX46, DHCR7, DHTKD1, DIAPH1, DIAPH2, DLG1, DNAJC5, DNAJC9, DNMBP, DNMT1, DOP1A, DST,
DYNC1H1, EDF1, EEA1, EEF1A2, EFR3A, EIF2AK1, EIF3H, EIF4G3, ELOF1, ELOVL6, EMC10, EML5, EMP2, ENOX2, EPS8, ERBB4, ERV3-1, ESR1, EVL, EXOC3, EXOC6, FAM133B, FAM168A, FAM193A, FARP2,
FBP1, FBXW11, FDPS, FLNB, FOXA1, FOXK2, FOXP1, FUT8, FXYD3, GALNT6, GBE1, GIGYF2, GIPC1, GLCCI1, GMDS, GNA14, GNAS, GNGT1, GPATCH2, GPBP1L1, GPD2, GPHN, GPR137C, GREB1L, GSK3B,
GTF2I, GULP1, GXYLT1, H2AC6, H2BC8, HEATR5A, HECTD1, HECW2, HELLS, HERC1, HERC2, HLA-B, HM13, HMGB1, HNRNPA2B1, HNRNPL, HS6ST3, HYOU1, IGF2R, IGFBP4, IGFBP5, IGSF3, ILF2, INSIG1, INVS,
ITFG1, ITPR2, ITPRID2, ITSN2, KDELR1, KIAA1191, KIF21A, KITLG, KMT2A, KNL1, KRI1, KRT18, KRT19, KSR1, LAMP1, LAMTOR1, LARGE1, LMBRD1, LNPK, LRBA, LRP5, LRRC28, LRRC58, LRRFIP2, LTBP1,
LURAP1L, LYPD6B, MACO1, MACROD2, MAD1L1, MAGI3, MAL2, MALRD1, MAN1A1, MAP3K2, MAP3K3, MARCHF6, MAST2, MAST4, MAU2, MBOAT7, MCC, MDGA2, MED12L, MED13, MED27, MGAT5, MICU2, MIS18BP1, MKNK1,
MLEC, MLLT10, MLPH, MON2, MPP2, MSI2, MUC16, MUSK, MYH14, NAALADL2, NADK, NAT8, NBEAL1, NCAPG2, NCEH1, NECAB1, NFAT5, NICOL1, NINJ1, NPNT, NR6A1, NRCAM, NRG3, NSMCE2, NUFIP2,
OSBPL10, OSBPL2, P3H4, P4HB, PACS1, PARD3B, PARPBP, PATJ, PBX1, PCDH7, PCDHB16, PCNA, PCSK2, PCYOX1, PDZRN3, PEAK1, PEBP1, PER3, PGAP6, PGCKA1, PGR, PHACTR4, PHIP, PHTF2, PIGK,
PITRM1, PKIB, PKM, PLCXD3, PLD3, PLEKHA5, PLXDC2, PLXNB2, PPCDC, PPIB, PPP2R5E, PPP3CA, PPP6R3, PRKAR1B, PRKCE, PRKCSH, PRKRIP1, PRRC2C, PSD3, PSD4, PSMB5, PTBP1, PTPRG, PTPRK, PTTG1IP,
PUM1, QRICH1, R3HDM2, RAB12, RABEP1, RALGAPA2, RB1CC1, RBBP8, RBM33, REEP3, REPS1, RERE, REV1, RFX3, RGS6, RHBDD2, RMND5B, RNASE7, RNF43, ROCK1, ROCK2, RPL4, RPL5, RPRD1B, RPS21,
RPS3, RYK, SAE1, SCAMP2, SCD, SCFD1, SCUBE2, SDCCAG8, SDF4, SEC13, SELENOT, SEMA3C, SERBP1, SERGEF, SEZ6L2, SFXN2, SGMS1, SH3GLB2, SH3RF1, SH3YL1, SIPA1L3, SLC12A2, SLC19A2, SLC25A26, SLC35E3,
SLC38A2, SLC39A6, SLC44A1, SLC52A2, SLC6A14, SLC7A2, SLF1, SLF2, SMG1, SMG6, SMYD3, SNAP29, SORT1, SOS2, SOX6, SPATS2, SPG11, SPIDR, SPIRE1, SPTSSB, SQLE, SREK1, SRGAP1, SRPK1, SRPK2,
SSH2, ST6GALNAC2, ST8SIA6, STARD10, STARD13, STAU2, STC1, STC2, STK38, STK4, STRN, STRN3, STT3B, STX16, SUCO, SUGP2, SULT2B1, SVIL, SYNE2, TAF4, TANC2, TAOK3, TASOR, TBC1D5, TBC1D9,
TBL1X, TCFL5, TET2, TEX14, TEX2, THADA, THSD4, TIAM2, TK1, TM7SF2, TMBIM6, TMED5, TMEM106C, TMEM131, TMEM245, TMEM44, TMEM64, TMOD3, TMPRSS4, TMTC2, TNFRSF12A, TNRC6C, TOM1L2, TPBG, TPD52,
TRAF7, TRIM37, TRIO, TTC17, TTC27, TTC3, TTLL10, TUBB4B, TUG1, TXNRD1, UBE2D2, UBE2G2, UBE2H, UBE2K, UBE3D, UBL4A, UBR3, UBR5, UBXN4, UGGT2, UNK, USP12, USP32, USP34, USP37,
VCP, VKORC1, VPS72, WAC, WASHC4, WIPF1, WWOX, WWP1, XRCC2, XRN2, ZFHX3, ZHX3, ZNF106, ZNF217, ZNF280D, ZNF3, ZNF512B, ZNF592, ZNF638, ZNF652, ZNF804B, ZNRF1

Down-regulated or lower (500):
ABAT, ABCC3, ABLIM1, ACTG1, ACTN1, ACTN4, ADARB1, ADGRG6, ADNP, AGAP1, AGO2, AHI1, AK1, AKAP13, AMMECR1, ANKRD11, ANP32A, AP2B1, AP2M1, AP3D1, APBB2, APPBP2, AQR, AREG, ARF4,
ARHGAP10, ARID3A, ARSG, ASL, ATG5, ATP2A2, ATP6AP1, ATP6V1C1, ATP8A2, ATXN7L1, AUTS2, B4GALT1, BAZ2B, BCAP29, BCAS1, BCAS4, BMP7, BMPR1A, BMPR2, BRI3BP, BSG, CACUL1, CAMK1D, CAPZB, CARMIL1,
CASZ1, CAV1, CBFA2T3, CCDC14, CCDC170, CCDC57, CCT7, CD58, CD81, CDH15, CDK13, CELSR1, CEMIP2, CFLAR, CHURC1, CLIC4, CLSTN1, CLSTN2, CMTM8, CNKSR3, COG5, COL18A1, COPB1, COPE, COQ10B,
CPSF1, CRIM1, CTCF, CTNNA1, CTNNA3, CYRIB, DAAM1, DARS1, DCTN5, DCUN1D1, DDX42, DENND1A, DGCR2, DLG5, DOP1B, DPP3, DPY19L4, DSCAM, DSPP, DSTN, DSTYK, DTNB, DYRK1A, EEIG1, EEIG2,
EIF1, EIF2AK2, EIF3A, EIF3B, EIF5AL1, ELP2, ENO1, ENOSF1, EPB41L5, EPHA4, ERBB3, ERRFI1, ESF1, ETFA, ETV6, EXOC4, EXOC5, EXT1, FAF1, FAM120C, FAM13B, FANCI, FBXL18, FBXO33, FBXO34,
FER, FIS1, FLNA, FMN1, FOS, FOXO1, FOXO3, FZR1, GABPB2, GALNT10, GANAB, GAPDH, GAPVD1, GATA3, GATAD2A, GCH1, GFRA1, GLO1, GLRA3, GNA12, GNAI3, GOLPH3, GOLPH3L, GOSR1, GPATCH2L,
GPBP1, GPC6, GPRC5A, GRHL2, GSE1, GSPT1, H1-10, H3-3B, HAT1, HDLBP, HEATR6, HEXA, HIP1, HIPK2, HIVEP3, HMCN1, HMGN1, HNRNPA1, HNRNPC, HOOK2, HP1BP3, HS3ST3A1, HSF1, HSP90AB1, HSPB1,
IDH2, IFI27, IFI6, IFITM3, IGF1R, INSR, IQGAP1, ISG20L2, ITGB1, ITGB4, ITM2C, JMJD1C, JUP, KAT6B, KAZN, KCNK5, KDM2A, KDM5B, KIDINS220, KIF1B, KIF20B, KIF4A, KLF6, KMT2C, KMT5B,
KRT80, KYNU, LARP4B, LDHA, LDLRAD4, LETMD1, LGALS3BP, LIN52, LIN54, LMNA, LONP2, LONRF2, LRIG1, LRP1B, LRRFIP1, LSR, MACF1, MACROD1, MAGT1, MAP2K4, MAP3K5, MAP3K9, MAP4K4, MAPK1IP1L, MBTD1,
MDM2, MDN1, MECP2, MEGF9, MEIS2, MGMT, MGRN1, MICAL3, MIDEAS, MRPL13, MRPL4, MRPS18B, MTSS1, MYCBP2, MYH9, MYL12A, MYL6, MYO10, MYO1E, MYO5A, MYO5C, MYO9A, NBPF11, NCAPD2, NCKAP5,
NCOA3, NCOR2, NEBL, NEK6, NF1, NFATC2, NHERF1, NHP2, NIPSNAP1, NMD3, NMRAL1, NOP56, NOP58, NR4A3, NSD2, NUDT3, NUMA1, NUP205, NVL, ODF2, ODR4, OGFOD3, OS9, PA2G4, PABPC1,
PARD6B, PAWR, PBX3, PCBD2, PCSK6, PDIA6, PDLIM5, PDPR, PFKFB3, PHLDB3, PIEZO1, PIK3CB, PIP4K2A, PKP4, PLEKHH2, PMEPA1, PNKD, POGZ, POTEF, PPDPF, PPIA, PPM1D, PPP1R21, PPP6C, PRAG1,
PRKG1, PRRC2B, PSEN1, PSMB1, PSME4, PTGES3, PUS7, QPCTL, QSOX1, RAB10, RAB11FIP1, RAB22A, RAB28, RAB31, RAB7A, RABGAP1L, RAD23B, RAI1, RALGPS2, RALY, RANGAP1, RAP1B, RARS1, RBBP4, RBBP7,
RBM39, RBM47, RBMX, RCOR1, REST, RHEB, RHOBTB3, RIMS2, RIOK3, RIPOR3, RLF, RNF115, RNF130, RNF149, RPL10A, RPL11, RPL13A, RPL15, RPL18, RPL28, RPL29, RPL30, RPL31, RPL35, RPL35A,
RPL36, RPL37, RPL38, RPL7, RPL8, RPLP0, RPLP1, RPLP2, RPRD2, RPS11, RPS14, RPS17, RPS19, RPS2, RPS24, RPS27A, RPS29, RPS5, RPS6, RPS6KB1, RPS8, RPS9, RPSA, RSF1, RSL1D1,
RTF2, RYBP, SAP30BP, SBNO1, SCD5, SCLT1, SEC11A, SEC31A, SEMA3B, SEPTIN9, SERPINA3, SET, SETD1B, SETDB1, SETX, SFMBT2, SGPP1, SH3D19, SHISA9, SHROOM2, SIAH2, SIL1, SIPA1L1, SKIL, SKP1,
SLC11A2, SLC16A6, SLC25A43, SLC38A10, SLC7A1, SMAD3, SMARCA4, SMARCC1, SMC4, SMIM14, SMURF2, SPATA17, SPATA2L, SQSTM1, SRGAP2, STAG2, STAT1, STK24, STRBP, SUPT6H, SYAP1, SYPL1, SYT10, SYTL2, TAC4,
TAF1, TAF1D, TAF7, TALDO1, TASOR2, TBCD, TBL1XR1, TCF7L2, TENM3, TFDP2, TFF1, TGFB2, THOC2, THRAP3, THRB, TJP1, TMED8, TMEM120B, TMEM150C, TMEM164, TMEM178B, TOP1, TOPBP1, TPD52L2, TPM3,
TPM4, TPR, TRA2A, TRAPPC9, TRIM24, TRIM56, TRIP11, TRPM7, TRPS1, TSEN2, TTC19, TUBA1B, TUBB, TULP4, TXNIP, UBA52, UBE2B, UBL3, UBTD2, UBTF, UBXN7, UEVLD, UGDH, USP13, USP6NL,
USP9X, VAPB, VAV2, VCL, VMP1, WASHC5, WBP1L, WDR37, WDR43, WDR73, WEE1, XPO1, YBX3, YES1, YWHAB, YWHAZ, ZC3H14, ZER1, ZMYM5, ZMYND8, ZNF148, ZNF367, ZNF518A, ZNF609, ZNF766
